# SERTAD4-AS1-ASO_G0203706_01-DEGs

Organism: Homo sapiens
Source: Enrichr library FANTOM6 lncRNA KD DEGs
Set type: genes differentially expressed after knockdown, knockout, mutation or overexpression of the named gene
Resource: https://fantom.gsc.riken.jp/6/

Up-regulated or higher (227):
HOTAIRM1, PATL1, EHMT2, ATL1, CPNE7, SH3TC2-DT, HOXC4, PRR5, HHEX, PLCD3, LRIF1, RNU4ATAC, SEMA3D, PALM3, TMEM38B, AMIGO2, FGD4, SIAE, RRAGC, PHLDB3, RNFT2, FSD1, SPATA20, SNHG25, C9,
ACVRL1, SYNPO2L, LYPD1, PRRT3, RHOB, TPRN, ADPRM, SERPINB7, TTC21A, PIERCE2, ATP1B3, RNU7-1, BMP2, CTNS, MIAT, EDN1, ASAP3, FABP4, AK3, ULK3, GPRC5A, ARHGAP8, MAGI2-AS3, SPP1, IRS2,
CYFIP2, ZNF365, CD36, RAB3IL1, KLF2, HSPA1A, ZNF106, HES1, RAB27B, LINC02762, THAP8, FKBP4, FSTL3, DRAM1, VAT1L, GTPBP4, DNAJB4, ZFAND2A, EPAS1, SQSTM1, CYB5R2, AVPI1, IMPACT, CLEC2B, GRINA,
ADAMTS5, ZNF804A, POMT1, UTS2B, ATAD3B, RNU1-18P, PRKX, PRR5-ARHGAP8, CFAP263, DNAH11, KRT10-AS1, MAPRE3, CLN3, NR4A2, SYT11, CDC42EP2, RNVU1-22, SNORD13, SEMA6A, PCDH10, TAMALIN, PSG8-AS1, MARCHF4, NOP56, SKIC3,
ZMAT3, ACTR3B, PHF1, DTX4, FGF7, KAT2A, GAS1, RNVU1-6, NR2F1, INKA2, SNORD104, LRRC1, CYTH3, PTGES, FAM217B, FABP3, VIT, ATP6V1C1, LOC105378663, ADRB2, VSIR, NACAD, ARRDC4, ATP8B1, MCOLN3,
FLVCR1, LYSMD2, IRF9, ENO2, TEP1, CCDC112, CITED2, JAG1, MDM2, STX1A, CKB, ARHGEF28, CASP1, CCL26, BCL6, RNU5E-4P, TMEM147, RAB30, REEP2, DPP7, MICU3, KIFC2, PPM1H, ADAMTS7P4, PHTF2,
PPARGC1A, MAB21L1, RNU1-27P, SYNGR2, AFAP1L1, FAIM2, PROS1, PLTP, TMEM26, CEND1, GASK1B, MEF2D, RHBDD2, MUC12, CRYM, ZNF219, PTGER4, ZNF226, SOX6, PRICKLE3, NCR3LG1, CHORDC1, PREPL, NDRG3, EVI2A,
CTSK, WASHC2C, FAM171B, FAM180A, CSGALNACT2, HDAC10, FAM131C, S1PR2, OLR1, FNIP2, ARMCX2, ZNF558, MOSPD1, ELOVL4, SH2D5, MICAL1, TCEAL7, ACAD11, ARMC7, ADRA2A, LINC01085, THBS3, HDAC9, PLPP2, XPC,
WASHC2A, TCF21, EI24, RNU5D-2P, DNAJC6, DENND6B, IL13RA2, GDNF, RNU1-1, UBXN8, IP6K3, DGUOK-AS1, TRAF4, GFOD2, RNF112, ADAMTSL5, M6PR, RNU5E-6P, MTCL3, ATP6V1E1, GK, PFKM, CREBRF, GLCCI1, PAPPA,
LINC00472, GNPDA1

Down-regulated or lower (253):
ABHD2, ACLY, ACTA2, ADAM12, AGBL5, AGFG2, ALCAM, ALPK2, ANAPC5, ANKRD17, AOX1, AP4E1, ARHGAP26, ARL6IP6, ARMCX5, ATG4A, ATP23, ATP8B1-AS1, B9D2, BAZ2B, BCAS3, BDH1, BLM, BTAF1, CADM1,
CADPS2, CAP2, CARMIL1, CARS1, CAVIN1, CBR3-AS1, CBX5, CCDC183-AS1, CCDC34, CCDC85C, CCNA2, CD274, CDCA5, CDK19, CDK2, CEMIP2, CENPW, CHCHD7, CHROMR, CLDN22, CLIC4, CLN6, CLPB, CLSTN1, CMSS1,
CNN1, CNNM4, COMMD10, CTDSPL, CUL1, CUL9, CWF19L2, CYREN, DCTPP1, DOCK2, DOT1L, EBF1, ECHDC3, EFCAB11, EHBP1, EIF2D, EMC6, ERCC6L, ERRFI1, EVL, EZH1, F2RL1, FAM168A, FANCF, FAR1,
FAR2, FBXL4, FEZ2, FGFRL1, FOXN3, FSTL1, FUS, FUT8, GAS7, GBE1, GLTP, GMDS, GMNN, GNG2, GPATCH1, GPER1, GSTCD, GTF2A2, GUF1, H1-4, H2AC20, H2AZ2, H2BC4, HEATR6, HIPK1,
HIRIP3, HRAS, IFT80, IL4I1, IQGAP3, KANSL3, KCNIP3, KCTD11, KIF14, KIRREL1, LCORL, LGR4, LHFPL6, LIMCH1, LINC00517, LIPE, LOC101927055, LOC105376156, LONP2, LRRC75A, LSM6, MAN1A1, MCAT, MCM2, MED30,
MGMT, MIR1282, MIS18A, MOXD1, MSH5, MSH5-SAPCD1, MT1F, MT1M, MT2A, MTMR1, MTR, MYCBP, MYO1E, NACC1, NAV1, NCBP2, NCK2, NEDD4, NFIA, NHS, NLGN4Y, NPHP1, NPHP4, NRP1, NTNG1,
NUP155, NUP214, NUP62, NUP88, NUS1, PAFAH2, PALS2, PARP4, PC, PDE4A, PDK3, PDLIM5, PDSS2, PDXP, PIAS1, PIGB, PIMREG, PITPNM3, PLCB4, PLEKHA5, POLA2, PPIH, PSMG4, PTGFR, PTPN21,
PTPRG, PXMP4, RAD54B, RAP2C-AS1, RAPGEF2, RBFOX2, RERE, RORA, RPP25L, RPS15, RPS15P2, RPS15P4, RPS6KA6, RPS6KC1, RREB1, RRN3, RSPRY1, RTN4, S1PR3, SAP30BP, SDHAF1, SEC63, SEPHS1, SEPTIN8, SFT2D1,
SGCB, SGCD, SGCE, SIRT3, SLC24A3, SLC25A5, SLCO4A1, SMC4, SNCAIP, SNTB1, SP2, SPC24, SRR, SRSF3, ST3GAL1, ST6GALNAC2, STX2, SYCP2L, TAGLN3, TBC1D22A, THEM6, TK2, TMEM131, TMEM131L, TMEM14B,
TMEM14C, TMEM175, TMEM51, TMPO-AS1, TNFRSF6B, TNRC6C, TRPV4, TTC31, TTF2, TTLL5, TUBB4B, TXNDC16, UBE2T, UCHL5, UPRT, VAC14, VAMP7, VEZT, VMP1, WDR7, YAF2, YWHAQ, ZC3H18, ZC3H6, ZDHHC20,
ZDHHC3, ZNF730, ZSWIM8
